Organism: Homo sapiens
Source: Harmonizome dataset Tahoe Therapeutics Tahoe 100M Perturbation Atlas
Set type: drug perturbation
Association: gene-drug perturbation associations by differential expression of gene following drug perturbation
Measurement: gene expression by RNA-seq

Increased expression (100):
- NALF1 (NALCN channel auxiliary factor 1)
- TPST1 (tyrosylprotein sulfotransferase 1)
- EXT1 (exostosin glycosyltransferase 1)
- PDE3A (phosphodiesterase 3A)
- TLE4 (TLE family member 4, transcriptional corepressor)
- DST (dystonin)
- LGR5 (leucine rich repeat containing G protein-coupled receptor 5)
- NFAT5 (nuclear factor of activated T cells 5)
- PTPRK (protein tyrosine phosphatase receptor type K)
- PTPRD (protein tyrosine phosphatase receptor type D)
- LINGO2 (leucine rich repeat and Ig domain containing 2)
- TRIO (trio Rho guanine nucleotide exchange factor)
- LSAMP (limbic system associated membrane protein)
- VMP1 (vacuole membrane protein 1)
- LRFN5 (leucine rich repeat and fibronectin type III domain containing 5)
- PSD3 (pleckstrin and Sec7 domain containing 3)
- PDE10A (phosphodiesterase 10A)
- FAM107B (family with sequence similarity 107 member B)
- MYCN (MYCN proto-oncogene, bHLH transcription factor)
- ANTXR1 (ANTXR cell adhesion molecule 1)
- MEIS2 (Meis homeobox 2)
- SIK2 (salt inducible kinase 2)
- STAT3 (signal transducer and activator of transcription 3)
- THSD4 (thrombospondin type 1 domain containing 4)
- SLIT2 (slit guidance ligand 2)
- MACF1 (microtubule actin crosslinking factor 1)
- RNF213 (ring finger protein 213)
- KLHL13 (kelch like family member 13)
- PLPP1 (phospholipid phosphatase 1)
- HIVEP2 (HIVEP zinc finger 2)
- CEMIP (cell migration inducing hyaluronidase 1)
- NPAS2 (neuronal PAS domain protein 2)
- CRH (corticotropin releasing hormone)
- COL4A5 (collagen type IV alpha 5 chain)
- MSI2 (musashi RNA binding protein 2)
- PTPRE (protein tyrosine phosphatase receptor type E)
- HNRNPA2B1 (heterogeneous nuclear ribonucleoprotein A2/B1)
- BPTF (bromodomain PHD finger transcription factor)
- DGKH (diacylglycerol kinase eta)
- TENM4 (teneurin transmembrane protein 4)
- SLC38A2 (solute carrier family 38 member 2)
- MAN1A1 (mannosidase alpha class 1A member 1)
- SEPTIN9 (septin 9)
- FMN1 (formin 1)
- MYH9 (myosin heavy chain 9)
- PRKCA (protein kinase C alpha)
- BICD1 (BICD cargo adaptor 1)
- PPFIBP1 (PPFIB scaffold protein 1)
- CDH10 (cadherin 10)
- PLAT (plasminogen activator, tissue type)
- PRKAR1A (protein kinase cAMP-dependent type I regulatory subunit alpha)
- SCN9A (sodium voltage-gated channel alpha subunit 9)
- ITPRID2 (ITPR interacting domain containing 2)
- ASPH (aspartate beta-hydroxylase)
- GLCCI1 (glucocorticoid induced 1)
- ST6GALNAC3 (ST6 N-acetylgalactosaminide alpha-2,6-sialyltransferase 3)
- NF1 (neurofibromin 1)
- UNC5C (unc-5 netrin receptor C)
- PDE4D (phosphodiesterase 4D)
- ZFC3H1 (zinc finger C3H1-type containing)
- MYO6 (myosin VI)
- SETBP1 (SET binding protein 1)
- ENO1 (enolase 1)
- PTEN (phosphatase and tensin homolog)
- ENPP2 (ectonucleotide pyrophosphatase/phosphodiesterase 2)
- PITPNC1 (phosphatidylinositol transfer protein cytoplasmic 1)
- IMMP2L (inner mitochondrial membrane peptidase subunit 2)
- ACTN1 (actinin alpha 1)
- SLITRK6 (SLIT and NTRK like family member 6)
- IGF2BP2 (insulin like growth factor 2 mRNA binding protein 2)
- ARHGAP9 (Rho GTPase activating protein 9)
- AUTS2 (activator of transcription and developmental regulator AUTS2)
- EXOC4 (exocyst complex component 4)
- MMAB (metabolism of cobalamin associated B)
- GAB2 (GRB2 associated binding protein 2)
- ADAMTS1 (ADAM metallopeptidase with thrombospondin type 1 motif 1)
- RASSF8 (Ras association domain family member 8)
- ADARB1 (adenosine deaminase RNA specific B1)
- ANGPT1 (angiopoietin 1)
- SMYD3 (SET and MYND domain containing 3)
- DNM3 (dynamin 3)
- ADAMTS9 (ADAM metallopeptidase with thrombospondin type 1 motif 9)
- PACS1 (phosphofurin acidic cluster sorting protein 1)
- ATXN1 (ataxin 1)
- HUWE1 (HECT, UBA and WWE domain containing E3 ubiquitin protein ligase 1)
- ZSWIM6 (zinc finger SWIM-type containing 6)
- PCBP3 (poly(rC) binding protein 3)
- EIF2AK2 (eukaryotic translation initiation factor 2 alpha kinase 2)
- TMTC2 (transmembrane O-mannosyltransferase targeting cadherins 2)
- SDK1 (sidekick cell adhesion molecule 1)
- BCAS3 (BCAS3 microtubule associated cell migration factor)
- LIMCH1 (LIM and calponin homology domains 1)
- PLCB1 (phospholipase C beta 1)
- GLI3 (GLI family zinc finger 3)
- FNDC3A (fibronectin type III domain containing 3A)
- HNRNPC (heterogeneous nuclear ribonucleoprotein C)
- APP (amyloid beta precursor protein)
- MMP16 (matrix metallopeptidase 16)
- HMBOX1 (homeobox containing 1)
- SLC2A3 (solute carrier family 2 member 3)

Decreased expression (100):
IGF2, GAPDH, DDX1, PTMA, HSP90B1, VIM, TPT1, RPL38, HSPA5, COL1A1, P4HB, NUCKS1, ACTG1, RPLP1, RPL19, RPS24, TOP2A, CCDC47, WDR45B, HAND2, RAB1A, FKBP10, RPL23, NAP1L1, NME2,
H3-3B, SEPTIN2, RPL34, NRG1, MDM2, NPEPPS, KPNB1, RPL32, EIF1, FNBP1, KDM3A, NUFIP2, CCND1, P4HA1, IARS1, IRF2BP2, RPLP0, PNISR, PRR11, SLC25A37, LMNA, GOLGA4, MARCHF6, GARS1, HERPUD1,
ANXA2, RPS23, TAF1D, AHNAK, PNRC1, S100A6, RPS27A, RPL36A, EIF3A, PCNX4, SEC63, SCLT1, RPL7A, MBD5, RBMS3, HDLBP, ST13, IL1RAPL1, TMEM123, PDIA3, HMGB1, PHIP, RPS16, RPS25, RPL9,
RFC3, TIMP3, GLG1, RPL7, ATP5F1B, BMPR2, RPS15, UBE2R2, ARL6IP1, RPL30, RPS5, AKAP10, ARPC2, ACBD3, UBE2O, ANKRD10, DNAJC2, ARF1, DSCAM, SMC4, ITFG1, CENPF, RBMX, RAB7A, LPIN1

Gene list: Fusidic acid_CHP-212
Fusidic acid perturbation in CHP-212 cell line (Tahoe Therapeutics)
